Gene list: E-Cadherin Non-Malignant Mcf10A Cdh1 GSE59317 1
Species: Homo sapiens
Database: Enrichr library RNAseq Automatic GEO Signatures Human
Study: GSE59317
Set type: genes differentially expressed between conditions of a GEO RNA-seq study

Up-regulated or higher (250):
WNT9A, YWHAZ, MMP28, KLK8, KLK5, SREBF1, CPE, KRT6B, SQLE, GFUS, HSF1, RPL39L, SERPINA3, SACK1A, CEACAM6, SPRR1A, KRT14, SDR16C5, PCDH1, IRF6, GJB2, LLGL2, EXOSC4, ARHGEF37, PRDM1,
GPR153, PAG1, SLC27A6, PTGS1, NAPRT, PLAT, SH3KBP1, STC1, RGS20, RBM47, IQANK1, DUSP10, A4GALT, KLF4, NPAS2, S100A9, SPINK5, S100P, ADAP1, PYCARD, LSR, LMTK3, CLDN1, CCNA1, NDRG1,
ADGRG1, TNFRSF6B, SEMA3A, C1orf74, ONECUT3, OCLN, EPB41L4B, ROBO4, MVP, DSC2, BHLHE40, ABCA10, TRIML2, CGN, JUP, TMCC3, MED24, LAD1, CTC-518B2.8, SERPINB2, OTUB2, ANO1, CXADR, AQP3, B3GNT3,
TXNDC17, SERPINB13, SLC52A2, KLK10, MCF2, CALB2, PPFIBP2, CA9, PLAUR, BNIP3L, FUT3, PROM2, EVA1A, EPS8L1, PLAU, DCAF13, COL13A1, CLDN7, BHLHE41, TM4SF1, BAIAP2L2, CD9, CYRIB, HSH2D, NEK7,
SMOC1, DUSP4, HES2, SLC10A6, PPP1R16A, KREMEN2, SOX15, S100A8, CGAS, SPRR1B, FGFBP1, DBNDD1, TSPAN1, SDC1, MYO5A, SQOR, ALOX15B, FABP5P7, GLUL, SYT14, DUSP6, CDH3, TNNT1, LRAT, LMO7,
CRABP2, DEPP1, HSPB1, MYEOV, FST, DSG3, MACC1, S100A14, HAS3, MFAP5, ATP6V1H, NET1, RAB7B, LY6E, SERPINB1, FABP5, GRHL3, ALDH1A3, TNFRSF21, CAMK2B, CDH16, UPP1, MAL2, PITPNC1, SULF2,
MUC1, TPRXL, CTNNBIP1, KRT6A, NMU, SOX9, MALL, MSLN, ELF3, CSTA, FXYD3, SIRPB2, PHLDA1, SLC2A3, PERP, RIMS2, CD70, SERPINB6, LRATD2, LTB4R, KRT15, HBEGF, STEAP4, ERCC1, SFN,
CLMN, GDF15, PDP1, P3H2, SH3BP1, CLEC2B, CLDN4, SLC2A1, PTAFR, GADD45A, CKMT1B, LPXN, SCRIB, PRXL2A, PRR15, EPHB3, AUTS2, MARCO, PTHLH, ESRP1, PKIB, PTK6, MISP, KLK7, FXYD5,
CLCA2, F12, HES7, EPCAM, ANKRD22, PGF, DDR1, TP53INP2, TMEM45A, CA2, A2ML1, ABCC2, UGT8, SLC6A8, SPRR2D, VSNL1, FOS, AZGP1, KRT13, SLC39A4, ST6GALNAC5, ARHGAP25, SERPINB5, IL1RN, DNAAF3,
PPP1R14C, SDCBP2, VILL, ST6GALNAC2, CEMIP, GDA, ABCG1, RTKN2, PCSK5, ADGRF1, ABHD17C, CTSB, TACSTD2, MROH6, ADAM19, CD24, SCD, SCEL, ZNF365, TTC9, RAB38, ZNF750, COX6C, LRRC8A, ARTN

Down-regulated or lower (250):
AASS, ABC7-42404400C24.1, ABI2, ABLIM3, ACKR1, ADAMTS7, ADAMTSL4, ADGRG6, ADGRL2, AKAP12, AKR1C1, AKT3, AMOTL2, ANXA6, AOX1, ARHGAP29, ATOH8, AXL, B3GALNT1, BASP1, BEND7, BIN1, BLMH, BST2, C3,
CADM3, CCBE1, CCDC69, CCDC80, CCN1, CCN2, CCN5, CD99L2, CDC5L, CDH1, CDH2, CDH4, CDKN1C, CDRT4, CFH, CFI, CGREF1, CHDH, CLCN4, COCH, COL12A1, COL18A1, COL4A1, COL4A2, COL8A1,
CRIM1, CSF1, CSF3, CTD-2132N18.3, CUL4B, CYBRD1, CYP1B1, CYP2U1, DCN, DKK1, DLG5, DPYSL3, DTX3, DUSP1, EFEMP1, EHF, EPAS1, EPB41L2, EPHX1, FADS1, FADS2, FAM13B, FAM171A1, FARP1, FAT4,
FBN1, FBN2, FBXO41, FERMT2, FGF2, FHL1, FKTN, FN1, FOXO1, FRMD3, FSTL1, FTL, G6PD, GALNT10, GAS1, GCLM, GFPT2, GGT5, GLDC, GNS, GPR27, GRAMD2A, GREB1L, HPSE, HSD17B12,
HTRA1, HYOU1, ID1, IFI44L, IFT122, IGFBP3, IGFBP7, IL12A, IL1R1, IL6ST, IRS1, ITGA1, ITGB1, IVD, JAG2, JDP2, KANK2, KBTBD11-OT1, KCNQ3, KIF7, KIFC3, KLHL4, KRT10, LIFR, LIMCH1,
LOX, LRP4, MAFB, MAGEE1, MAP1B, MAP2, MARCKS, MCAM, MCM8, MEGF6, MLLT11, MPDZ, MRC2, MSRB3, MTARC2, MXD4, NAP1L3, NR2F1, NRCAM, NRSN2, NSFP1, PABPC4L, PAPSS2, PAQR7, PCDH9,
PCSK1N, PDE4D, PDE7B, PDK4, PDPN, PEG10, PHF20, PHLDB1, PHTF1, PI15, PID1, PIK3C2B, PLXND1, PNMA8A, POSTN, PPARG, PPFIA2, PROS1, PROSER2, PRR5L, PRSS21, PTGFR, PYGO1, RAMP1, RBMS3,
RBP4, RCN1, RHOBTB3, ROS1, RP11-468E2.2, RP5-1022E24.6, RPS6KA2, RTL8B, RTN1, S1PR3, SAMD5, SAMHD1, SCCPDH, SCNN1G, SCRN1, SDC3, SEL1L3, SELENON, SELENOP, SLC16A14, SLC16A4, SLC22A5, SLC23A2, SLC35G2, SLC39A8,
SLC7A11, SLC7A2, SLFN12, SLFN13, SLIT2, SMAD6, SMARCA1, SNED1, SOAT1, SORBS2, SPARC, SPOCK1, SRGN, STARD13, SULT1E1, SUSD5, SVEP1, SYDE1, SYNPO, TAGLN, TBC1D30, TFCP2, TGFBI, TGM2, TM9SF4,
TMTC1, TNFAIP2, TNS1, TNS2, TNS3, TPTEP1, TRAM2, TRIM16L, TSPAN5, TSPYL4, TUB, TXNRD1, UBE2L6, UGDH, ULK2, VCAN, WNT5A, WT1, ZEB2, ZHX3, ZNF239, ZNF300, ZNF331, ZNF502, ZNF711
